GSE108084 3 V 2 EPINEPHRINE HUMAN
Homo sapiens, Enrichr library RummaGEO DrugPerturbations 2025

Study: GSE108084
Set type: genes differentially expressed after treatment with a drug or compound
Resource: https://rummageo.com/

Up-regulated or higher (1309):
GPR37, SYDE2, PXDN, CHST7, COXFA4L3, ZNF33B, E2F5, BAZ2B, DNAJC6, IL18, TNNT1, RIGI, COLGALT1, KIAA1549, NOTCH2, PON2, RAB6B, OSBP2, ASAH1, LRP11, PYROXD2, PTPRU, NCOA1, JUP, TSPAN13,
JHY, CACHD1, ARL4C, ZSWIM5, LRRIQ1, EPB41L3, ABTB3, NBEA, KDM6B, DNAJB9, SLC4A2, F8A2, ARHGEF37, ANOS1, TCEAL7, CCDC68, LAMC1, ZNF793, SYNPO, HAND2, KCNIP3, NRN1, GLMN, VGLL4, NBPF12,
TGFB2, MFAP3L, MAP4K2, CMKLR2, SLC38A1, PLPP4, PIK3R3, ATRN, EDA, SEMA3D, GPAT3, TTLL7, ARHGEF5, VWDE, DTNA, SOX4, RFPL4A, TRIM2, HOXA6, ENO2, SH3D19, CSF3, STC1, MMP1, SEC14L2,
NLRP3, CLN8, SEMA3C, STC2, SEMA3F, IQSEC2, AGPS, TOM1L1, ATP13A2, ABCA1, CORO7-PAM16, DSE, SEMA5A, MMP2, AAK1, SLAMF9, GAB3, PITPNM2, PLEKHG5, PPIC, MSLN, PCDHGB2, LAMB3, TTC17, SBNO2,
PCDHGA8, CCND2, LAMA4, YTHDC2, ELOVL3, HPCAL1, CA9, CDS2, MCTP2, FAM199X, SLC6A15, INSIG2, GOLM1, AMPD3, UVSSA, UBXN2B, GPAM, TUBA1A, MOCS1, GXYLT2, MLPH, HACD4, EPB41, NNMT, CDH6,
ARAP3, SAMHD1, PREX1, ARHGEF35, SLC39A14, XXYLT1, HDAC1, JMJD1C, SDCCAG8, PLAU, GALNT15, ZNF185, H3C7, EOLA1, LMO4, NTN4, ZNF790, GBP2, MUSK, ERC1, HSD17B12, SH3KBP1, SLC22A3, KIRREL1, POSTN,
IVNS1ABP, FBLN5, CD9, GOPC, PTGS2, SECTM1, PLCB3, FUT8, MICAL2, LZTS1, CRYBG3, MGST2, TET2, CHSY3, MTLN, B3GNT5, HOXA10, HYOU1, FAM110B, SLC44A1, IL1RAPL1, LRFN4, SERINC1, ABCA6, LRCH2,
SLC9A8, GIMAP4, LRP12, SH3RF2, OTUB2, SIGIRR, DOK2, SLC2A8, PTPRQ, SYT1, MANBA, SLC38A5, PTPRN2, SIPA1L1, PRSS23, PITX2, SPOCK1, TMEM164, XKR6, EDEM3, MFAP2, GALNT3, SKAP2, PARD3B, SYNE1,
TTYH3, ANXA3, TMED9, KCTD12, TMCC3, RAB3IP, CRELD1, ETV1, NACC2, PANX2, IL1RAPL2, VSIG1, ADRA1B, KIAA1217, CDK18, DENND11, LRATD1, MAP3K11, LARP6, PGAP1, SVIL, LYPD6, GSK3B, PAPSS2, SORBS2,
ARHGAP9, RAPGEF2, OSBPL7, RPGR, CDKL2, WBP1L, C12orf57, SLC4A8, PABPC4L, NUDT10, TMTC4, PARP10, SACK1A, NALCN, DUSP4, LIFR, MYCBP2, TAB3, ANKRD50, CTSV, HOXA11, CMKLR1, GUCY1B1, TCEAL2, HIPK2,
DNAJC10, PATJ, ITPR2, SYT14, DNAJB11, DYRK1B, DPYSL3, KCNMA1, WWC3, KIFAP3, SLC12A6, WAS, TCAF2, PLSCR4, ATF6, IKBKE, SNX16, QKI, LACC1, PLA2G4A, NPC1, TNFRSF11A, ESAM, EPHB2, ATP8A2,
POLD4, MFHAS1, BCAM, CLCN3, CCNG2, APCDD1L, FAM43A, SEPTIN2, BNIP2, POGLUT2, VPS36, LEPROT, SPECC1, SEMA4F, SMAD1, MARCKS, DPF3, CTNNA1, CHMP4C, CCPG1, CXCL6, ANK3, RAP2C, SLC15A4, DPYSL2,
TMEM132A, TUBA4A, MMP23B, HOXA9, NTNG2, EXTL3, TSPOAP1, SPART, CAVIN2, NRN1L, SIGLEC15, JARID2, SLC35A5, IRF9, TFRC, LDHA, GAS2L1, LMBR1, C5orf15, DMD, KMT2A, FAM222B, OR2A7, FSTL3, TGFB1,
TAGLN2, F8A3, EFNB1, KIAA1671, TOX2, DPP9, MCC, PNPLA4, TFAP2A, PCYOX1, TNFRSF21, HSD11B1, BCAP29, B3GALNT1, CSMD3, RERGL, DAZAP2, CYP2S1, VCAN, PNKD, CCDC93, RALGAPA2, PGM1, WWC1, TRIOBP,
THSD4, CTTNBP2, ACVR2B, DNMBP, SFTPA2, CARD6, USP54, POPDC1, PIN4, ENO4, ITGAV, CDC42SE1, RNASEH2B, DNAJC1, MATCAP2, SERPINB1, PRG2, FURIN, MTFP1, CD2AP, SERPINI1, PLPP2, NHERF1, PMEPA1, MARCKSL1,
SIRPA, TMEM156, TNIK, ZNF625, STK33, PCDHB16, HOXD11, BCL3, RADX, GJB2, ZNF467, MAGI3, SUN2, VIPR1, POFUT2, GADD45G, CA2, DCBLD1, CRISPLD1, DHRS2, ATP11B, NEBL, TMEM92, ADGRG6, HLA-B,
ASAP2, EHBP1L1, RHBDF2, CDYL2, SLC16A9, FMO3, NHSL1, OCIAD2, KIF13B, DRP2, PHACTR1, TBC1D8, GNAI2, CTHRC1, EMB, FLII, DUSP3, GJA1, CTIF, H1-0, RFFL, CPE, RBMS1, CD82, MYO1E,
ADAM23, STMP1, EPGN, NXPH4, PTHLH, TGM2, GABRE, WFDC3, ANKRD18A, OS9, MOXD1, KRT3, LMLN, TCF7L2, MMP16, PGM2L1, SC5D, TALDO1, FHOD1, F11R, RNASE4, SLC11A2, ITPR3, PCDH7, POLR2J3,
ABRACL, UNC5B, LRPAP1, NRP2, ERO1A, CA12, GSDME, SIK3, FGD6, P3H4, SNX7, NPC2, EPHB4, SPTBN1, BPNT2, FBN2, JPT2, NINJ1, MEX3D, ECSCR, VMP1, NECTIN1, GRM1, POGLUT1, SLC26A2,
FMNL3, SULT1B1, MARVELD2, STAC, ARL6IP5, PLXNB3, IGF2R, MSN, TRIM7, PCDHGB5, STK38L, RUFY1, CDCP1, PLCZ1, MGARP, CXCL1, RASSF7, CD7, ADGRA3, AMN1, XYLT2, C1QTNF1, ARHGEF3, ACTR2, CEP85L,
CD46, NCOR2, PEG10, LOC107987479, NOMO2, PRSS3, FSTL1, IGF2BP3, NCOA2, STAM2, KYNU, TMIGD3, AP1S3, GPR4, CLMP, AFDN, HECW2, TACC2, EXT1, IL4R, SGPL1, KRT8, SLC39A6, SPATA18, MOB3B,
LAMA5, GPR143, TSPAN9, PDCD1LG2, SPAG1, ADAM12, EFNA5, EGLN1, ADAMTS3, SMOX, HOXC10, TMEM86A, SH3TC1, IL22RA1, GCNT2, RNF144B, CYP2B6, SEL1L, LRIG3, DHCR7, IL1A, CBLN2, ARPC5, ELK4, PAEP,
ITPKB, PIGM, PER3, NCSTN, TOR4A, ABLIM3, ROBO1, ERAP1, RAB27B, SARAF, CD300E, RNF144A, DRAM1, PANX1, DCBLD2, NREP, EXOC6, CXCL8, SHC3, SYNGR2, GPSM3, MVP, MRTFB, FPR3, PLS1,
CAMK2N2, ANXA11, GRB10, PITPNC1, POMT2, AK4, SLCO3A1, PLA2R1, MOV10L1, PLXNA4, AGRN, GPR161, TMOD2, YIPF5, FER, ERLN, SCRN1, TNNC1, LYPD1, LRRC40, CALR, TRPS1, ENSA, TMEM131, UBE2E3,
HTRA1, PTGFRN, LTBP1, DGKG, FUCA1, MEIS2, EPHA3, CTSZ, ALG12, ACTG2, TDRD7, CFAP97D1, RGPD8, ADGRF4, EPOR, TMED4, YIPF6, KIFC3, CASP8, PROX1, LTF, PAX8, MYRF, IL32, CDKN2B,
SSBP3, TMX3, C10orf90, FAH, PCDH10, SLTM, MECOM, LPCAT2, NAV1, KCNK1, POPDC3, CAMK4, CYRIB, LRATD2, EPHA2, ZNF671, SLCO2A1, FBXW8, MAP1B, HSDL2, ARSJ, TCN2, GNAS, OR2W3, MAST4,
KLF7, IFNGR1, DSG2, SLC45A3, RAC2, SKIL, TRIM58, SMAP1, ECE1, NFE2L3, KIFC2, RASSF4, SYNJ2, KRT81, TNIP1, ATP2C1, ITGA4, ICA1, ACVR2A, PRKCSH, SLC7A11, WWP1, CYTH2, BCL11B, ANTXR1,
BICC1, CHST1, PHF12, L3HYPDH, SOS1, ABTB2, BCL11A, TNFAIP1, ITGA5, MAPKBP1, ANO6, KRT7, TNFRSF25, SCN8A, C17orf58, ITGA2, DAG1, SRPX2, HOXA4, CCZ1B, TM7SF3, PDIA4, IDH1, SPANXN4, TRIM69,
ESYT2, BMAL2, ZSWIM7, PRKG2, HERC3, SPANXN1, JMJD8, ROBO4, ARSA, MYCT1, BCL9L, MORC4, HSPA4L, SLC30A1, MLLT11, HSPA1B, CARD10, LPGAT1, SVIP, COL4A5, KIAA0930, ZNF33A, PLEKHG4B, SLC39A8, SLC25A48,
SDC3, KTN1, KLF3, ZNG1A, CD44, STK17A, HLA-A, RFTN1, TMEM245, MAP4K5, NFIB, ARHGDIB, H3-3B, SQOR, NINL, TRIM16, RPS6KA1, JAG1, GRIK5, SLIT3, PTCHD4, CMTM6, INSC, PCDHGA11, DYSF,
N4BP2, C6orf141, SHB, CYTH1, SGCB, NCEH1, ARHGAP20, LRFN5, DCAF5, LRRN4, SLC22A31, FRMD5, TMC7, PF4, MEF2C, GYPC, DGLUCY, MGAT4B, TNFRSF19, IL1RAP, EFCAB11, KCNS3, ZNF229, PLEK2, H4C15,
TNFSF15, NMI, SPPL2A, DIXDC1, PHLDA2, NHSL3, MYLK, STRN, GPX1, OSBPL1A, NOMO1, CCDC9B, GATA6, AKR1B1, MSI2, THBD, NOVA1, ACVR1, RAB36, ADAM19, SACK1H, LAMP2, TIE1, EPHA4, LIPG,
KRT15, BNC1, CD276, PIANP, IFI44, PTPRG, SERINC3, PSD3, ADAM9, POC1B-GALNT4, GALNT6, RBM3, LAGE3, NALF1, P4HB, NHS, MAP3K9, HOXA3, CLSTN3, ADGRG1, SEMA4B, ALDH1A3, NOL3, RNF14, PIGA,
UBA6, NKX2-6, WDR1, PID1, CXCL5, CCNA1, S100A10, EYA4, PTK2B, MYH9, PARP9, KRT79, AMIGO2, SAMD14, BCR, SNCA, MAPRE3, PKIA, RAB38, SPRED3, MEI1, C1QTNF6, EP300, RB1, CLSTN1,
PCBD1, OSMR, FZD6, S1PR1, LYN, ADAMTS9, CCDC144A, ZNF608, DNAH14, CD109, DPYD, LMBRD1, TUFT1, MBNL3, ATP8A1, MPZ, IDS, ZNF385D, DEMA1, KSR1, GCA, B4GALT5, ZIK1, DNAJC3, ACD,
P3H1, PRKAA2, GPR132, RAD50, TSPAN14, TMEM63B, LTBP3, ZKSCAN2, ABR, CDK10, PAPPA, CES1, VEPH1, KIF21A, EDA2R, CA13, NEDD4L, CEP135, TPK1, MPZL3, GK, CREB5, SCD, ARHGEF7, CPNE2,
P4HA3, SLC43A2, TUBAL3, LHFPL2, CDKN1B, HSP90B1, BCL2A1, LUZP1, SWAP70, ATP2A2, TRIM4, RHPN2, PBRM1, B4GALNT4, PIK3IP1, ZNF107, IGFBP4, TGFB1I1, ADAMTS15, SEMA4C, KDM3A, IRF7, CNTN3, SAMSN1, CTNNBIP1,
NANS, TERT, TNFRSF6B, RGL2, PACSIN2, QSOX1, GNPTAB, TREM1, ACER3, CSRNP3, ULBP3, KDR, CNTNAP3B, F2RL1, GALNT10, ZFYVE28, TPR, PLXNA1, APLP2, AFF3, FOXP1, GRIA3, SERPINB8, C5orf46, VEZT,
LRRCC1, MN1, MAP9, ZMAT1, DPP4, PSMB9, STING1, PHKB, SMAP2, CHD7, TMX4, FPR1, ATXN1, NDNF, SYT9, CD200, STK26, RBM47, TSGA10, KBTBD11, LRRC38, MAP2K6, CCDC6, SRPX, MAGT1,
MANSC1, REXO2, WLS, EDEM1, CTAGE8, BMP1, HSPA13, ADGRE1, TES, ADA, PTPRE, SHTN1, E2F7, DIAPH1, ARRDC4, ECHDC3, C19orf33, CMTM3, PBX1, APOLD1, CACNG7, NKX3-1, ACTN4, XKRX, PRKACB,
TMEM102, VLDLR, PCDHGB1, MAGED2, C1GALT1C1, FAM171B, CNPY4, PRKAR2B, EPSTI1, SDC1, ENOX1, GLIPR2, METTL26, SNRPN, ARHGAP27, SLC39A10, ANGPTL4, YES1, DOCK5, AKTIP, SLC8B1, HOOK3, DUSP8, DUS4L-BCAP29, PLEKHN1,
CTNND1, SEPTIN9, BPGM, CDH18, NBEAL2, NEK6, GRB14, HVCN1, ZNF525, AKAP9, C3, VWA5A, CD55, FAM167A, WNT7B, FAM219A, EZR, CYP2R1, FBXL7, CERK, GALNT1, ARHGAP5, LRP10, FLRT3, CDH10,
RAVER2, MCAM, ASPHD2, OLAH, PCDH9, RASGEF1A, CHKB, MSMO1, ATP6V0E2, SOX17, COBLL1, PXK, H2AJ, PARP8, RIMS3, PTPN3, MAN1B1, NOL4L, SAMD9, DHRS3, BCHE, KIAA1549L, DNER, SLC16A3, GALE,
TTC13, CFAP418, KCTD14, PPP4R1, TTC12, FADS2, IQGAP1, PKP2, FBLIM1, IFIH1, NRCAM, RPN1, MANEA, PDIA3, GPR65, GAP43, SLC25A13, SLC9A7, DHRS7, KRT18, ADIRF, PDPN, VNN1, HRNR, TENM4,
ATOSB, NRP1, TUBB3, TPD52, TGOLN2, COL4A6, TBX18, LGR4, HSPA5, TNK2, SPATA6, ABCC3, CYP27C1, PDLIM7, OAS3, POLR3G, GALC, CARD11, PTPN14, MICAL1, TNFRSF10B, ANTXR2, NECTIN2, RSU1, ROBO3,
EFNB2, MMP14, MSL3, ERC2, PARP12, CDK2AP2, RPN2, MEAK7, CPNE3, SERTAD4, GPC6, PCDHGB7, RBM23, MAP4K4, FKBP1B, SHANK1, APBB1, CRELD2, NOVA2, ADAMTS14, ATP1A4, PERP, CRIP2, FAT1, RAB43,
HTR1B, PIP4K2A, IGSF10, RAB27A, EPHA5, ATP6AP1, NCOA3, PTPRK, PEDS1, SCARB2, A4GALT, PPP1R13L, PDE2A, CACNG8, RNF180, CYB5R2, GLB1, HOXD10, SMAD7, PKM, STAP2, FZD8, TMEM106B, MYO10, CLIC1,
METTL27, EOGT, ARHGAP32, SLITRK2, RASGRF2, DDX10, SLITRK4, TGFBI, KIAA0319L, SSX7, L3MBTL3, GABRA2, MMRN2, GDPD5, ARAP2, DKK1, ACAA2, HOXA1, EFEMP1, ITGB1, TEK, ATP11A, CDA, INHBA, TNIP3,
RBM15, TPM4, GARRE1, TPI1, CREB3L2, LMBR1L, SLCO1B1, NBPF19, CCDC85A, GFPT2, TMEM65, ETV6, ZNF880, ZFHX4, BMPR2, PTGES2, LAMC2, TSPAN33, VPS13A, DPY19L4, GATA4, PARP4, GABBR2, PLP2, CEP170,
AMOT, TCTN2, AKNA, HOXA7, SHROOM2, KCNJ15, ESM1, SP100, IL1B, MAML3, CDK17, CHST11, CDH11, FNDC3B, GLIPR1, FOXA1, DOCK4, YWHAZ, TLE3, SHROOM4, CYP27A1, CD83, NMRK1, ENDOD1, TBC1D2B,
ECH1, CFH, SCGB1D1, BNC2, CARD16, SHISA2, SPOCK3, TLR2, B3GLCT, APP, BMP2, MATCAP1, HCLS1, SMARCA1, ST6GALNAC3, HMSD, SLITRK5, LAMP3, CYP4V2, NFKBIL1, C1orf115, CANX, HS6ST3, TPM1, PDIA6,
ITGB3, ANKEF1, MYO5A, TMEM50B, OSBPL9, AGL, MAN1A2, MICA, NDRG4, LPXN, ITGB8, PIP5K1C, SOX9, TBC1D9, SGCE, CALHM5, MAP3K21, HEG1, MANF, WASHC2C, NRK, SEC14L3, CCNJL, HOXA5, FAR2,
ITGA3, FLG, CNIH3, SMIM29, ITPR1, NELFCD, UNC13B, SLC25A37, RAB15

Down-regulated or lower (1130):
ZNF30 PTGS1 HSP90AA1 SMIM13 FYCO1 SLC20A1 CDH13 UBR3 SLC27A3 ACKR1 GPR180 MXRA8 ZFC3H1 RCAN2 NAGS GRK4 FHL2 PAMR1 TRNP1 VASN ZNF488 TLE4 THBS2 MSRA SLC22A13
PPARG HOXC9 CDK20 MICB TIGAR PNPLA3 EEPD1 RAB3B CTSK GATA3 PUS7L ZNF630 REXO5 NAA15 QPRT CKS2 DIAPH2 NEURL1B RALGPS2 ITGA7 CFL2 ZNF283 IGF2BP1 GSTM1 SSPN
TDRD1 ABCC9 MAP10 DZIP1 NOP16 NFATC3 B3GALT2 CNKSR3 TNFSF4 BATF3 NEDD9 SPON2 SOD3 PKDCC LAPTM4B CSF2RB EXO1 ENG TMT1B MPC2 ZNF486 FUS RABEP1 STX3 INPP1
TM6SF2 C1orf54 ENPP2 FAM90A1 SUSD1 NUP188 SARM1 SLC17A9 PTX3 CD163L1 RPS6 DUSP14 CAVIN1 PCDH18 JPH1 SNTB1 SLIT2 EBF2 JRK MGMT LPAR1 TSHZ3 MDK PABPC4 SYNGR1
SNAP25 MCM5 PXDN C22orf42 SPDL1 ZNF718 ZNF66 ELL2 OXCT2 ZNF22 MCM4 FRA10AC1 MUC13 STMN3 ZP3 PHYKPL ADAMTSL1 EBNA1BP2 ADAP1 RNF212 SAMD4A PRAG1 DGKI PCDHA4 CD274
EMILIN1 ZNF737 SLC39A11 LY6K ERN1 LIMS1 TENT5B GNPNAT1 ZFP36 FBLN1 SLC7A1 CHRDL1 MRPL39 GOLGA8B CCL20 ARL10 MAGI2 COL4A2 GCLC EML4 PNMA6A SALL1 HSPD1 SMN1 UAP1
FLOT1 NDUFAF2 PRICKLE1 TBX5 SLC9A9 LEPROT EPB41L4B PPARGC1B TOX SELENBP1 GSN MAMLD1 TTL SOCS5 TBC1D4 SOAT2 EOLA2 PPM1K BMPER CCNC ECM1 UACA RNLS LMOD1 SLC22A15
NOTCH3 COL16A1 FBXO25 ARHGAP18 TCP11 PRR15L FGF14 ADAMTS4 NRDC PMPCA ATL1 PTGR1 HOXC8 GSTM2 CPM PRPH2 CITED2 BEGAIN SYNE3 ARHGAP29 TSPAN10 GCNT4 TNFRSF10A ECI2 SLC45A1
HIF3A ZNF280B SLC16A2 RTF2 PPME1 DLC1 DPF1 TFDP1 SEH1L NUAK2 USP43 KIF7 DENND10 NOTCH2NLR TLR4 RCAN1 CCN4 ALDH1L2 ZNF367 CYGB CLEC3B GJA3 PNKD GASK1B LRRC3
RHOBTB3 ADCY8 RTL6 FNBP1 UBE2S CRLF1 COL4A1 KIF21B CLIC3 ZNF334 H2BC4 PDLIM1 FOXRED2 KIAA1614 CDC6 NRIP3 LAMA2 KIRREL3 HOXC13 PSG2 ACSL1 MYZAP SPATC1L RHBDL2 PDE8B
HIC1 SIM2 KHDRBS3 ATP10A ANO4 RND3 VGLL3 PRPS2 RAPH1 TAF1D PLEKHA2 PTGR2 DCN ZNF93 TMEM178B PSG8 COLGALT2 LRIT3 PCED1A KRABD1 NXN GOLGA8R PRKAG2 ZNF160 MRAS
DAB2 TNRC6C GRAMD2B CRADD RBBP7 TNFRSF1B CADM3 CDT1 C1QL1 HTRA3 BORCS8-MEF2B ITGA1 TMTC1 FGF11 ADAMTS2 APPL2 PSCA CLDN11 ADAM33 MOSMO FKBP11 SEC14L1 SNX18 CAMK2D BST2
MTSS1 RPS28 CXXC5 IPO5 ANKRD2 CDK15 LAYN ARHGEF25 IL7R DDAH1 SCUBE3 ATRNL1 KRTAP4-12 ULBP1 MTHFD1 CELSR3 SERPINF1 OGDH CPEB2 MEDAG SERPING1 FGD4 SIX1 CCDC91 EPS8
DUS3L ADAMTS12 YPEL2 IDH3A ZNF703 SLC13A3 STXBP6 IPO7 CLVS2 METTL8 IFITM1 EFR3A MAN2B2 ITGA11 SLC22A17 NGF LITAF ERAP2 PKNOX2 CASD1 CBX7 KLHL34 KCTD20 PRKD1 OAF
EBF1 LRIF1 KCNK6 ERBIN RASIP1 RNF227 ANKRD28 ZNF682 RAMP2 MT1A TNPO1 ZNF469 AASS NYNRIN GLUL ARHGEF17 NOP58 ALOX15B EBF3 PLXNA2 AUTS2 STEAP1B CCL28 PRDM16 SACK1G
DCLK2 TRIM55 CFH SPRY4 PSG9 TSEN15 SLC51B RAD54L2 SLC16A12 RBPJ RUVBL2 SCARA3 MOK RAD51B TIMP3 SVEP1 C1orf198 CHRM2 PPFIA3 SCO1 PTPRB H2AC14 PDGFRB PSG6 OSR2
GFPT1 CRIM1 ADPRHL1 ANGPT1 MYO1D GOLGA4 TMEM50A SEL1L3 CLIC4 KDELR3 ANGPTL2 PSORS1C1 SH2D4A SH2B3 DNAJA4 CPPED1 SBSN SLC31A2 ADGRA2 ETNK2 TBX1 H3C7 ACSS3 MMP17 LRRC8D
USP36 OLFML2A NRG1 FLVCR2 ZNF296 KCTD11 MT2A CATSPERT HLTF SLC37A1 ARF6 AXIN2 GALNT5 WNK4 GRID1 NOC2L QPCT H2BC9 DFFA PYGO1 MAD2L2 NHSL2 HHEX COL13A1 CCDC8
COL8A1 PRRX2 PPWD1 CLMN PTPRR AK5 GRK3 PSG5 INPP4B POM121C PPP1R3G COL27A1 SMYD3 TTR MOB3A C1QTNF9B FGF7 LRRC17 TSC22D2 ZNF347 FOXL1 ABI3 RBM28 TRAM2 DYNLL2
MAP3K14 ELOVL4 LMCD1 ZNF354C OGFRL1 PLAT GYG2 DMRT2 PLTP FAM169A BMP6 APOD BHLHE41 RSL1D1 CHST15 FN3K NID2 HS6ST1 PRR16 UCHL1 SUSD5 RCSD1 LOXL3 LIMS4 PRLR
RAPGEF5 ZNHIT6 ANKRD13A GPR17 LDB2 PTCH1 MAPRE2 APOBEC3D LY96 METTL9 GAREM2 ZNF470 FNBP1L FGF5 TLCD2 TMEM204 MGST1 NETO2 F8A1 TPD52L2 MAPK13 BDH1 PCDHGB4 GXYLT1 ALPK2
IHO1 TRERF1 FAM20C BEX4 NANOS3 PDZRN3 DBH CRYBG1 SHANK2 FOXF2 MT1X ADARB1 ARHGEF28 PTPRM CGREF1 ADCY9 ADRA2C H4C15 CLCN5 CRYAB PKP4 OTOGL FAM177B XAF1 GDF11
STX1B EDARADD EXOSC2 ST6GALNAC5 HYCC1 COASY ZFP82 EMP2 GNL3 KCNG1 BOLL ZNF660 ARID3A CYP7B1 ERRFI1 OLFML2B GPR150 HID1 ZNF578 MALT1 ARMCX4 PPIF PACRG TP53I11 PDE1C
CARD16 PTGIR SARDH IFI27 RFLNA LOXL4 INPP5A ACSF2 GABRB3 STMN1 OXTR GPNMB HLCS RTL10 PRKG1 MOB1B CCDC149 FCMR ADM HEATR3 EIF3B SLC35F3 EPAS1 PGM2 TUB
TTLL11 PDE1A NTMT1 ALX1 MRPS25 BLCAP GAL3ST3 PXDC1 GSC GREB1L PAG1 FTL FERMT2 ELFN1 CGAS FRMD3 UGCG SPEF2 RHOD MRPS15 UNC13D ETV4 NAB2 NR2F2 DUSP2
CLCF1 FUBP1 LRP3 SERTAD2 MED16 SLC16A4 HIVEP3 ACOT1 HTATIP2 COL1A1 FGFR1 CNNM1 CORO2B MAMDC2 DRC1 HSD17B11 COL6A3 IRX3 SFPQ KRTAP4-8 PLP1 SOCS2 RNF115 TCHP BID
LDHB TENM3 ZNF626 GLRX NUPR1 RPL39L ASS1 STARD8 ARHGAP25 ANKRD1 GSTT2 GAA MFAP4 PALLD ADD3 RPTOR NFATC1 C2CD2 METAP2 SLC25A33 OSGIN2 DNAJB4 CACNA1C KIAA1191 AHNAK2
PPP2R2C LGALS3 CCL2 EIF2S3 DLG1 CUZD1 STUM XIRP1 ABI3BP ZFP92 GFRA1 FZD2 CDIP1 ICAM4 ANKRD30B ITPRIPL1 RORA IMPA2 COL3A1 METAP1 LOXL1 ITGBL1 SORT1 KIF17 ZNF681
GYG1 CCZ1B LDOC1 KLHL21 GALM VSTM2L SSTR1 CALHM4 RUNX1T1 SLC35F5 PHOSPHO1 UBL3 FYN DOK1 GINS2 PRKCA PTGER2 TRPC4 ZNF730 U2SURP FST TXNL1 RAD18 PCLAF SPA17
GOLGA8M CCDC80 EIF4E3 PTH1R PDGFB GGACT TYMS LZTS1 NPAS1 TIPARP PALM2AKAP2 NAP1L5 STS GPR176 IGFBP2 ARHGAP40 SYTL3 HOXC4 MEST TCF7 NKX3-2 MYPN TJP2 CILK1 SYT3
GPR157 FLRT2 MTCL2 MFAP5 CD248 PNPT1 BDNF PODNL1 SLC43A1 ASB6 MAP3K1 FLT1 IFITM10 MC5R H2BC14 CCDC152 CYP1B1 LIMS2 LDLR MYOF PCOLCE2 SELENOM FUOM PTER ANKRD33B
PAWR RNF152 C19orf38 MFSD6 PDGFRA SRP54 KRTAP2-3 UCP2 GSTM4 FARP1 SNRPC AXL SSB SAR1A PDLIM2 MTHFD2 ACSL5 SNCB GATA2 CNOT7 CDKN3 AOX1 LCE2A CNN2 FRMPD4
EGFR ZNF785 MPP2 URB1 GALNT11 SHOX2 FLT4 NEO1 MRTO4 TMEM169 ATAD3B ARNT2 JADE1 ABHD12 ASCL1 FRMD6 EIF3D EPHB3 CRYZ LARP4 SYT16 TIGD7 WDR41 MRPL9 PRR15
CREG1 KLHL15 POMZP3 RBM24 SELENOP PFAS LATS2 HOXC5 AGO2 CPT1C CORIN ZFPM2 DYRK3 PGAP4 ITGAX NRSN2 THY1 FMN2 KITLG ZNF593 MTIF2 YOD1 FZD7 LAMA1 AKR1B10
DBN1 CEMIP AREG ARX CACNA1A ARL17B PPP2R3A ZNF506 TRPM3 IQSEC3 USP32 NPTX1 GNGT2 ACOT2 SCN9A FBXO16 CSPG4 WDR75 RNF157 GTPBP6 SSX5 RIMS2 MTARC2 SHISA9 ABCA8
MAP3K7CL PAQR7 ITGA6 F3 HS3ST3B1 CCDC180 DCSTAMP KLHL10 CAPN5 ATAD3A ZC4H2 RAB4A CCT8 ZNF582 GCSH SLC7A8 AMPH ZNF90 NT5C2 CHST2 JAM3 ZFHX2 MRGPRF GPX7 ADAM30
LOX SLC28A3 RCN1 PA2G4 NPM1 C5orf63 MTFR1 GPC1 ZNF518B TRPC3 HDAC9 MAP2K3 ESF1 DDX56 B4GALT4 SLFN11 NPIPB6 CCDC89 GSPT1 FHIP2A LMO7 SDC2 NES CFLAR WDR20
KCNJ8 ENPEP TRANK1 MACROD1 CAV1 ANXA2 NFXL1 DTX3 EPG5 PLPP1 KCNC3 GPSM1 ZFP28 APBA1 HSPA1A AQP3 TCP11L1 PPIP5K2 BTBD3 GTPBP4 PCBP2 MTFMT RPS26 CTNNAL1 GDNF
MCM6 EFS KCTD15 SALL2 ZNF253 NIPAL2 TIAM2 DGKE EIF3F APBB1IP EPB41L2 ENPP1 PITRM1 NSA2 IGFBP3 TRIO RBM38 PSMD6 CXCL12 ITGAD DACH2 RFX2 SURF4 EHD1 KCND2
ZNF492 YBEY CHIC2 HCN2 TEAD3 GAS2L3 PLPP7 MXRA5 NID1 SNX5 NOP2 TAC4 CCT7 RRAS2 AMOTL2 CPED1 RILPL2 GRIN2D CCDC43 NOC3L BCL2L1 KLK1 LIN7A ENAH SF3B3
NDUFS5 PLCH2 CLDN7 KRT34 FOXD4L6 SMN2 CNTNAP3C TGFBRAP1 NXNL2 BGN TMEFF2 NMT2 CALHM6 ARHGEF6 TOB1 TMEM117 ZNF761 PRDX5 DHCR24 AEBP1 RCN3 SIGLEC16 PXMP2 LASP1 EXTL1
SIX6 CYTH3 MEIS3 TAOK3 POLH PRTFDC1 DNAJC15 JDP2 KIF16B PISD CRACR2A BEX2 COL1A2 CALHM2 LHX1 RPLP0 TCF21 TBX2 PTGER4 GULP1 CYBRD1 MGAM OXSR1 DEPDC7 NBPF26
MFN2 SEPTIN11 CTDSPL EPDR1 PCGF5 ELOB PSTPIP2 RPL22L1 NNT C1D SLX9 RGMB CENPV TIMM10 CHML EFHD1 NIPBL KISS1 NAP1L1 NIBAN1 MAP3K20 MICU3 TRIM61 SLC46A1 ADAMTS5
BCL7A MGLL PLEKHA6 AKAP12 CCBE1 SERF1B TIAM1 NLN LRP12 CARMIL2 KIF19 SNAPC1 GAR1 SH2D5 GIPC3 OPN3 MSL3B KCNK2 SAMD11 DTWD1 HERC4 NFATC4 DDX1 SPATA13 ABHD17C
DKK3 GREM1 RELN SLC36A4 CES3 CEBPZ TRABD2A ZNF382 SLC2A3 INKA2 HSPB6 SCD5 NDFIP2 GANC FAM110A RAP1GAP2 NECTIN3 RPL11 NLRP10 RAMP1 ZNF562 CTSC RBL1 SLC37A2 ATAD2
DDX6 KRTAP1-5 ZFP3 SFRP1 RASGRP1
